# CPC006 A549 6H-BRD-K90999434-10.0

Organism: Homo sapiens
Source: Enrichr library LINCS L1000 Chem Pert
Set type: genes differentially expressed after treatment with a drug or compound
Resource: https://clue.io/

Up-regulated or higher (43):
- GPER1 (G protein-coupled estrogen receptor 1)
- TMEM230 (transmembrane protein 230)
- KDM4C (lysine demethylase 4C)
- CBLL1 (Cbl proto-oncogene like 1)
- NOTCH1 (notch receptor 1)
- AMZ2 (archaelysin family metallopeptidase 2)
- ABCC3 (ATP binding cassette subfamily C member 3)
- CDC45 (cell division cycle 45)
- FXR1 (FMR1 autosomal homolog 1)
- CDC14B (cell division cycle 14B)
- SLC30A10 (solute carrier family 30 member 10)
- ARHGAP35 (Rho GTPase activating protein 35)
- DDB2 (damage specific DNA binding protein 2)
- KIAA0753 (KIAA0753)
- GABRA4 (gamma-aminobutyric acid type A receptor subunit alpha4)
- APMAP (adipocyte plasma membrane associated protein)
- ALDH9A1 (aldehyde dehydrogenase 9 family member A1)
- ASMT (acetylserotonin O-methyltransferase)
- PROS1 (protein S)
- PTK2B (protein tyrosine kinase 2 beta)
- BIRC2 (baculoviral IAP repeat containing 2)
- PMAIP1 (phorbol-12-myristate-13-acetate-induced protein 1)
- ADAM20 (ADAM metallopeptidase domain 20)
- CLEC1B (C-type lectin domain family 1 member B)
- RPL31 (ribosomal protein L31)
- HLA-DRA (major histocompatibility complex, class II, DR alpha)
- JUN (Jun proto-oncogene, AP-1 transcription factor subunit)
- C2CD5 (C2 calcium dependent domain containing 5)
- DNTTIP2 (deoxynucleotidyltransferase terminal interacting protein 2)
- EIF4B (eukaryotic translation initiation factor 4B)
- AAK1 (AP2 associated kinase 1)
- PLSCR4 (phospholipid scramblase 4)
- DSP (desmoplakin)
- CASP10 (caspase 10)
- IL6ST (interleukin 6 cytokine family signal transducer)
- ASRGL1 (asparaginase and isoaspartyl peptidase 1)
- CCT8L2 (chaperonin containing TCP1 subunit 8 like 2)
- CCZ1 (CCZ1 vacuolar protein trafficking and biogenesis associated)
- TADA3 (transcriptional adaptor 3)
- EDA (ectodysplasin A)
- ITSN1 (intersectin 1)
- FKBP1A (FKBP prolyl isomerase 1A)
- CDK4 (cyclin dependent kinase 4)

Down-regulated or lower (27):
CFLAR, GRK6, DDX49, TNIP1, INTS9, HFE, ZNF821, STAMBP, ITPR1, CHAC1, PRKCI, SESN1, NCR1, ATXN2L, LYRM1, YRDC, ZNF862, BDKRB2, FAT1, ARHGDIA, HUS1, ABO, POLR2I, HUNK, CLTB,
ITGB3BP, XPNPEP2
